Organism: Homo sapiens
Source: Enrichr library LINCS L1000 Chem Pert
Set type: genes differentially expressed after treatment with a drug or compound
Resource: https://clue.io/

Up-regulated or higher (81):
ABCC8, ACKR4, ACO2, ADAR, ADH5, AGRN, AHCYL2, ALDH3A1, AMDHD2, APBA1, APOBEC3A, APOE, ARHGAP19, ARHGAP22, ARHGAP33, ARID1A, ATF1, ATP1A1, ATP6V0A1, ATXN10, ATXN2L, CA4, CACNA1D, CACNG4, CACNG5,
CAMK2B, CAPN9, CCDC144A, CCND1, CD40, CDH17, CEBPD, CEP85, CLEC4A, CMAS, CORO1A, CTSB, CYP4F11, DLEC1, DPM2, DST, EDEM3, EIF5A, ESR1, ETV2, FGFR4, FLJ42627, GINS2, GOLGA1, GRK6,
HBB, HDAC6, HNRNPH3, IL27RA, IQGAP1, ITGBL1, ITIH3, KHDRBS3, KIF18B, LHFPL6, LSM14A, MAP4K1, NEUROG3, NOS3, NPR2, OR2B2, PLS1, PPP2R5D, PPP6R1, PRY, PTK2B, PTPRO, RPAIN, SMARCA4, SRCAP,
SYTL2, TCP11L1, TLE6, UGT8, VPS26C, ZC3H7B

Down-regulated or lower (63):
- ADAMTS9 (ADAM metallopeptidase with thrombospondin type 1 motif 9)
- ALMS1 (ALMS1 centrosome and basal body associated protein)
- AMH (anti-Mullerian hormone)
- ANKRD36BP2 (ankyrin repeat domain 36B pseudogene 2)
- ARHGAP25 (Rho GTPase activating protein 25)
- ARIH2 (ariadne RBR E3 ubiquitin protein ligase 2)
- ARL1 (ARF like GTPase 1)
- ASGR1 (asialoglycoprotein receptor 1)
- ATP6V1D (ATPase H+ transporting V1 subunit D)
- BCL2L1 (BCL2 like 1)
- BMP1 (bone morphogenetic protein 1)
- BMP7 (bone morphogenetic protein 7)
- BRCA2 (BRCA2 DNA repair associated)
- C2CD2 (C2 calcium dependent domain containing 2)
- CADM3 (cell adhesion molecule 3)
- CAPNS1 (calpain small subunit 1)
- CASP3 (caspase 3)
- CCDC81 (coiled-coil domain containing 81)
- CDK5RAP3 (CDK5 regulatory subunit associated protein 3)
- CDKN1C (cyclin dependent kinase inhibitor 1C)
- CNOT4 (CCR4-NOT transcription complex subunit 4)
- COASY (Coenzyme A synthase)
- CRB1 (crumbs cell polarity complex component 1)
- CROCC (ciliary rootlet coiled-coil, rootletin)
- DDOST (dolichyl-diphosphooligosaccharide--protein glycosyltransferase non-catalytic subunit)
- DDX19A (DEAD-box helicase 19A)
- EED (embryonic ectoderm development)
- EGFL6 (EGF like domain multiple 6)
- EIF4EBP1 (eukaryotic translation initiation factor 4E binding protein 1)
- ELF5 (E74 like ETS transcription factor 5)
- FBN1 (fibrillin 1)
- FBXO46 (F-box protein 46)
- FCMR (Fc mu receptor)
- FGFR2 (fibroblast growth factor receptor 2)
- GNPDA1 (glucosamine-6-phosphate deaminase 1)
- GPRC5B (G protein-coupled receptor class C group 5 member B)
- GRAMD4 (GRAM domain containing 4)
- HMGCR (3-hydroxy-3-methylglutaryl-CoA reductase)
- JADE2 (jade family PHD finger 2)
- JMJD6 (jumonji domain containing 6, arginine demethylase and lysine hydroxylase)
- LHCGR (luteinizing hormone/choriogonadotropin receptor)
- LINC01565 (long independently transcribed non-coding RNA 1565)
- LYRM1 (LYR motif containing 1)
- METRN (meteorin, glial cell differentiation regulator)
- MPP3 (MAGUK p55 scaffold protein 3)
- MYBL2 (MYB proto-oncogene like 2)
- OPLAH (5-oxoprolinase, ATP-hydrolysing)
- PRR15L (proline rich 15 like)
- PSME2 (proteasome activator subunit 2)
- RBM15B (RNA binding motif protein 15B)
- RUVBL1 (RuvB like AAA ATPase 1)
- SH3BP5 (SH3 domain binding protein 5)
- STAT5B (signal transducer and activator of transcription 5B)
- TIMM17B (translocase of inner mitochondrial membrane 17B)
- TMEM242 (transmembrane protein 242)
- TOP2A (DNA topoisomerase II alpha)
- TPD52L2 (TPD52 like 2)
- TPM1 (tropomyosin 1)
- TSPAN4 (tetraspanin 4)
- TUBB6 (tubulin beta 6 class V)
- WDR83OS (WD repeat domain 83 opposite strand)
- WNT6 (Wnt family member 6)
- ZMYM2 (zinc finger MYM-type containing 2)

Gene list: CPC019 PC3 24H-BRD-K55116708-10.0
